# GSE235066 4 V 6 CISPLATIN HUMAN

Organism: Homo sapiens
Source: Enrichr library RummaGEO DrugPerturbations 2025
Set type: genes differentially expressed after treatment with a drug or compound
Resource: https://rummageo.com/

Up-regulated or higher (1065):
THAP4, RBM38, PTPRU, ESRRA, ADRM1, ANO1, FOXK1, DLL1, CEP131, MOB2, PELO, S100A9, AKAP17A, EHMT1, MPST, DDIT4, ATP6AP1, RAB17, CNNM3, KLHL17, VAV2, LTBR, CCM2, KRT6B, C19orf33,
DEAF1, JMJD7, SPACA9, RHBDD2, ZSCAN25, ABTB2, NSUN5, THAP11, MAP3K3, TP53I13, MVP, DPP7, THSD4, COX6A1, HS3ST1, MAU2, GPAA1, SNX15, OVOL1, CARHSP1, PTGES2, LRP5, SCAMP3, GPC1, ALKBH5,
ICOSLG, CCDC120, GPNMB, TNS2, PAM16, PAGR1, PLPP2, RHOF, TSPAN4, PITPNC1, MTG1, JARID2, IL17RC, ADISSP, PLK3, SSBP4, P4HA2, TSNARE1, MANEAL, CBR1, AARS2, REX1BD, SLC19A1, MCM5, ANKRD54,
CROCC, PCSK1N, MTG2, MLST8, PRMT2, FASTK, TMEM161A, ABCD4, ARHGEF10L, DDX51, GMDS, WDR55, EVA1B, SLC25A22, CLDN7, TAX1BP3, PDLIM4, DTD1, TMUB2, EHD2, FOXK2, PGP, IER5, PGF, BCL2L12,
TSEN54, PRRX2, R3HDM4, DUS1L, TOP3B, RNASEK, AP1M1, AMPD2, PFKFB4, RHOT2, RNF166, TICAM1, FAM110A, SHKBP1, TRPC4AP, TSC2, RASIP1, DHRS11, STX8, SLC12A7, CYB561, MED22, UHRF1, BSCL2, PPM1F,
DIS3L2, LRRC47, FSCN1, IER5L, CDC42EP4, SFXN5, PCSK7, TUBB6, KMT5C, SLC7A5, LMNTD2, NHERF2, ZDHHC18, SREBF2, CKB, CCNL2, AKR7A2, ST14, BCAS3, ELL, CSTPP1, KIF18B, ZBTB7B, CHID1, NCOR2,
ZDHHC24, ZNF574, ETFB, CHST12, ENGASE, SPPL2B, LGALS3BP, PFKL, BCR, TRMT61A, ZNF488, TARBP2, ZFP41, TUBGCP2, LMAN2, ADAM8, SH3TC1, SYTL1, COL4A2, H1-0, AHDC1, ACO2, COL18A1, RNASEH1, ADCY8,
CYFIP1, PFKFB3, PTK2B, RNASEH2C, DKK3, LAGE3, GALT, EWSR1, CDKAL1, DPEP3, WFS1, POMT1, NOTCH1, MED15, AGRN, ATP6V0E2, RPL35, POTEF, TTYH3, SNRPB, INTS1, RALY, LYPLA2, CLCN7, RUSC1,
OSGIN1, KLHL29, NDUFS8, RAB11FIP3, PIDD1, GIPC1, CDK2AP2, NEDD9, DPH2, CAPN10, CIAO2B, STRN4, TPGS1, PPL, NECTIN2, SLC10A3, NDUFV1, FURIN, LAMTOR2, USP20, UROD, MRC2, ANKMY1, LMNA, DGCR2,
COL16A1, ANKLE2, MXD3, GNA12, H2AC14, KDM4B, MRPL4, PTGES, OTUB1, ING5, ZER1, CORO7-PAM16, DOK7, AGTRAP, PIEZO1, SEMA4D, NR1H2, DEF8, NDUFAF8, PTBP1, OGG1, SNAP47, GFPT2, AMOTL2, HS6ST1,
MRPL38, RGS19, SLC39A4, SLC25A39, RAC2, SUMF2, CTDP1, NUMBL, IDH2, GATAD2A, MAEA, AKAP1, MAP3K14, KCNG1, UQCRQ, ABHD17A, MIIP, LEMD2, NR2F6, FAM53B, TMEM248, TBC1D9B, PLIN3, ZBTB45, ALG12,
SPIDR, UPF1, SLC38A10, KLC1, NAGLU, PLAU, UQCC3, STXBP2, TXNRD2, RPLP1, ACAD10, SRSF9, TMC6, ZMYND19, WNT10A, TK1, TKFC, LRP3, DNPEP, SMIM44, NAGS, APOBEC3C, MDK, ALYREF, UNC93B1,
FAM171A2, GET4, DHX37, CDC42EP2, INTS11, SCO2, TLE1, TMEM109, EEIG1, ANKRD9, THAP3, NADSYN1, PLEKHF1, PARVB, TMEM238, RIOX1, ID3, FDXR, ORAI2, CCDC74B, HAUS5, TP53I11, LBHD1, ABCA7, COMMD5,
EXOC4, NHERF1, MDH2, SUV39H1, WNT5B, ZNF71, DNAJB12, MYC, CPTP, UBAC1, SFI1, ARHGAP45, PLEKHG5, FBRSL1, TNFAIP1, MRPL11, TMEM102, RIN3, LHFPL3, CCDC74A, MELTF, MT1F, NME3, EXOSC5, SERF2,
H1-5, RAD23A, NUAK2, AP2A1, ALOX5, LRP10, NICOL1, GALNT11, MCRIP2, IMPA2, PUSL1, SUSD3, AIFM2, NSMCE1, H1-4, TBCB, RPS19, ZBTB48, ZFYVE27, TELO2, HEXD, BAG3, ZNF668, CLPP, NDUFS6,
GRAMD4, ATP5F1D, KIF22, TBC1D10A, CLPTM1L, PDLIM7, ATAD3B, AMH, AFAP1, SURF4, ZC3H3, ROMO1, PFAS, GPAT2, TRMT112, DUSP2, ATG4B, ANKRD65, NID1, VPS37B, SGSM3, DPP9, TRPM2, IFT140, TMSB4X,
NTHL1, PXDN, GAK, CERK, MAP2K3, FBLN1, SGTA, CDIPT, OCEL1, CYBA, HPS1, FAM131C, TSEN34, GPX1, OGFOD3, TIMP3, GCDH, TSPO, RPS28, DRAP1, CCDC107, ATG7, GAS6, ACLY, CARS2,
COQ4, TSPAN14, XYLT1, SLC43A2, AP1B1, CRIP2, RECQL4, EHMT2, SEMA4B, IL1RN, TRIM32, TRIM11, ZFPM1, CTNNBIP1, STK40, TTLL12, EXOC6B, IRAK2, WDR83, EFHD2, MON1B, PTK6, BLOC1S4, BCAR3, PPP2R3B,
HAGHL, DUSP10, DBNL, DNPH1, GEMIN7, ARF1, RBM15B, KEAP1, DECR2, CHPF, COL17A1, CENPM, PIP5K1C, DIDO1, AP5S1, HLA-E, DVL2, CHTF18, UBE2S, KCTD5, ALKBH6, MYH9, CCNO, KLF16, MAP4K2,
CD9, MRPS34, LRRC8A, PIF1, SH3GLB2, AGPAT3, OAF, SAA2, THAP7, OAZ1, RALGDS, LDOC1, EPS8L2, SLC16A3, TUBB2A, NEK6, HEPHL1, ABCB8, GTPBP3, MGAT5B, RIPK4, SAC3D1, STMN3, MEAK7, NELFA,
SART1, MECR, GPT2, PPP6R2, TMED1, GPS1, FLOT2, SAPCD2, SLCO3A1, NCLN, ANKRD13D, EEF1D, ASPSCR1, SH3RF3, MEGF6, NHP2, ABCD1, SLC2A8, SLC68A1, CSF2, BICDL2, IKBKG, BAIAP2, MIGA2, PIGQ,
POLR2L, TGFB1I1, POLR2E, KRT6A, AQP3, RPLP2, MRPL43, BCAR1, HMGA1, ACTN1, ZNRF1, PACSIN3, CDAN1, MIDN, TRIOBP, CIB1, TMEM9, YIF1B, NADK, SLC39A13, SULF2, RAB43, SIPA1L3, RRAGA, UBAC2,
SPRR2A, EPN1, POLR2I, B3GNT7, TMEM25, PTOV1, SSU72, TMEM44, LTBP4, CYREN, CRELD2, AP3D1, BBLN, CLMB, CEBPB, ITGB5, SOCS3, MT1X, C8orf82, TMEM205, SNAPC2, RASA3, PPP4C, RCC2, CC2D1A,
NFKBIA, RAVER1, MZT2B, DVL1, ZNF783, RRAS, PCDHGC4, KLHL25, PLK1, HACL2, SCRIB, PCSK5, CSF3, MT2A, LAMA5, PLEKHG4B, RHBDD3, LAMTOR4, NDUFA11, TTC7B, PTTG1IP, TMEM143, RNPS1, SURF2, SLX1A,
PBXIP1, PLEKHM1, FBXO31, WIZ, GRK2, SPNS2, RTL8A, CD82, ANXA8L1, SRI, CDCA4, MAN2B2, BAIAP3, ZNF446, FASTKD4, DCTN3, BTBD2, SMARCA4, ARHGAP23, BUB1B-PAK6, PPP1R14B, CCDC92, TECPR1, SLC25A6, BSG,
ABT1, SIVA1, CLPB, C12orf57, DTX2, TEPSIN, LMF1, NPLOC4, SLC39A3, CSNK1E, C1orf35, CISD3, FBXW5, CD81, AFAP1L2, ATP9A, DMAC2, OGFR, STOML1, VDAC2, APOBEC3G, PIM3, COX5B, CPSF1, CHLSN,
DPYSL2, NGEF, TBC1D2, MTSS1, CSF1, COMT, IRAK1, EPHB4, LRRC61, TGM2, TMEM127, MROH6, TRAPPC6A, HIGD2A, RDH13, SHFL, C1QTNF1, SLC2A1, RBM42, KIFC3, EHD4, LRCH4, TRIP6, PCIF1, DIAPH2,
LONP1, H1-10, NPPC, NME1-NME2, CASKIN2, LIMD2, REEP4, PMPCA, ECI1, RHOV, FAM234A, BCKDHA, LRPAP1, PEDS1-UBE2V1, CASTOR2, AP5Z1, APOBEC3F, EMILIN2, NOTCH3, DHX30, TBC1D8, NPRL3, KPTN, SNRPC, PPAN-P2RY11,
CST3, CCNI, CUX1, TRABD, HSF1, ZC3H12A, SCAND1, MOGS, ECH1, FAAP100, CDPF1, MRPL52, UBOX5, ISG20, MICALL2, MCRIP1, TMEM250, PACSIN2, CHERP, BIRC5, COLGALT1, LZTR1, HSPBP1, WDR45B, EGLN2,
RNF126, FAAP20, DGAT1, C19orf25, UBE2J2, BID, ST3GAL2, SBK1, PEDS1, TEN1, EIPR1, CAPN15, TOLLIP, CYGB, QTRT1, PDIA4, PYCR2, HCFC1, WRAP73, D2HGDH, TMEM134, CCND3, KDF1, IGSF9, PIK3R2,
APLP1, ALDH1A3, SLC75A1, SDC1, MROH1, SERINC2, ID1, SIPA1, NAGPA, NAA38, RNF187, TMEM132A, HOOK2, ARHGDIA, MDFI, DAG1, PCED1A, LGALS1, KCNN4, LTBP3, PDXK, MALL, FKBP8, EIF4EBP1, HPS6,
PANK4, SUN2, LSR, NUP210, PITX1, LETM1, ARHGEF18, SPTBN4, GSN, MISP, TRAPPC12, CBX6, SLC66A2, COL9A2, MOGAT1, ZNF76, ANTKMT, IFRD2, GMEB2, GALNT2, DTYMK, LRRC41, EPHB6, DHRS1, IMP4,
BAD, ARAP1, FASN, COTL1, NLRC5, CDCP1, ACSF3, HRAS, NF2, NFKB1, NDUFS7, PYGB, EPN3, EMC6, CCDC88C, NCKAP5L, COL6A1, ACKR3, XYLT2, JUN, PADI2, DOCK2, TNIP2, GALK1, THEM6,
IMMP2L, ZFPL1, TMEM177, B3GALT6, MSRB1, DMAP1, STK11, FJX1, RFX2, ABHD16A, TMEM11, RABL6, PLXNA3, SH2D3A, ZNF746, PTRH1, ANAPC5, CSNK1G2, TOR4A, GATD3, RPP21, PDZD2, KLHL21, REPIN1, AGAP3,
RTL8C, VAC14, UNC5A, RNPEPL1, DNAAF5, PML, FAM3A, CDK10, TMUB1, RNASEH2A, LMNB2, PLEKHH3, STK25, TMEM201, PLXNB2, ATP13A2, PUS1, NSMCE3, RAB19, PTPRG, ITM2C, LAMB3, MAP3K11, TENM2, RNASE12,
PFKP, RMND5B, DBN1, BIK, MED16, FRMD8, CLIC3, ATP6V0C, INAVA, RPS6KA2, TRAPPC5, EHD1, WDR90, SPOCD1, CDH13, TPD52L2, ZNHIT1, DYNLRB1, TNFRSF12A, MACROH2A2, POLGARF, DIP2C, INPP5A, WNT7A, EXT1,
GRN, MESP1, SAMD4B, SLC12A9, COQ8B, PTPRF, E2F4, PYCR1, COMTD1, BBS9, STEAP3, CTSF, FZD2, PHLDA2, DNAJA3, SCRN2, AIMP2, TIMM13, COPS9, RFLNA, ZFTRAF1, TAPBP, LZTS2, TACSTD2, CARD19,
H4C15, DOK4, IRF6, PPIL2, NDRG1, HMG20B, TBCD, MGRN1, GNB2, SNTA1, ARFRP1, ACSS1, ALDH16A1, RELT, B4GALT7, CENPX, SIM2, ERCC1, TMEM184B, TRIM8, TAF6L, PUM1, PHPT1, CFAP410, PLXNA1,
HAGH, LLGL2, SYT8, ZSWIM4, COL1A1, BRD1, SLCO4A1, CELSR2, PRR7, SEPTIN9, BRAT1, SHISA5, UQCR10, TMEM208, H1-3, PXMP2, ORAI1, CTU2, TSR3, ADIRF, HDAC11, ACOT8, E4F1, CCDC85C, C1orf159,
HSPB1, POLR3H, MRI1, FOS, KIAA2013, FAM43A, COQ8A, RABAC1, TYSND1, ADAMTS13, PEPD, ABHD12, DPM3, ACOT7, TMEM259, PDIA6, CACFD1, MED24, PRDX2, HYAL2, SPATA20, BORCS6, ZMIZ1, FHIP2B, MMAB,
PLD3, POLR3E, EFNB1, DOCK6, COL1A2, RBCK1, TEDC1, SREBF1, CLDN4, PSMB9, RPTOR, CHMP6, RAB40C, GAS2L1, CARD10, UBL4A, HDHD5, GALNT10, HIP1R, CELSR1, RNF220, PPP1R16A, CCNF, SERPINE1, CHMP1A,
SOX15, RORA, NDOR1, SAMD11, RFTN1, LOXL2, ZDHHC12, MOSPD3, SCLY, DHRS13, CHPF2, SMTN, TUBA1A, WRNIP1, UQCC4, VWA1, RHBDF1, PPP1R26, PCCA, ITPK1, ANAPC11, MYH14, RBM14-RBM4, LOC102724560, MKNK2,
DDAH2, SLC46A1, ISYNA1, MZT2A, TP73, MRPL40, SALL1, SLC39A11, PLAT, GSTT2B, CNPPD1, MRPS11, ARPC1B, IER2, LPCAT1

Down-regulated or lower (587):
AAGAB ABCB7 ABHD5 ABL2 ADAM9 ADAMTS6 ADD3 ADGRL2 ADIPOR2 ADNP AFDN AFF4 AFTPH AHCTF1 AHI1 AKAP9 AKIRIN1 AKT3 ANKHD1 ANKIB1 ANKRD1 ANKRD17 ANKRD18B ANKRD40 ANO6
ANP32B ANTXR1 ANXA3 AOX1 AREG ARHGAP21 ARHGEF12 ASNS ASXL2 ATAD2 ATF3 ATMIN ATP1B1 ATP2A2 ATP6V1D AVL9 B4GALT1 B4GALT5 BAZ1A BAZ1B BCLAF1 BDP1 BLM BLTP1 BMP2K
BOD1L1 BPTF BRCA1 BRD10 BRD7 BRWD3 BTBD10 BTN3A3 BUB1B CALU CAPRIN1 CBL CBX1 CBX5 CCAR1 CCDC59 CCDC77 CCNB1IP1 CCNK CCNT1 CCT2 CCT4 CCT6A CCT8 CD55
CDC16 CDC25A CDC42BPA CDC42EP3 CDC42SE1 CDC5L CDC6 CDH2 CDK12 CDK19 CDK7 CDV3 CEBPZ CEMIP2 CENPF CENPI CEP295 CEP95 CHAMP1 CHD1 CHMP5 CLIP1 CLNS1A CLSPN CMIP
CNN3 CNOT10 CNOT2 CNOT9 COL12A1 COPG2 CPSF2 CRACD CSDE1 CSNK2A2 CSRNP2 CTNNAL1 CTNNB1 CTR9 CWF19L2 DAND5 DCTN6 DDI2 DDX1 DDX17 DDX18 DDX46 DDX50 DDX56 DDX6
DEPDC7 DHFR DHX29 DHX33 DHX36 DHX40 DNAJA1 DNAJC13 DNAJC2 DNAJC21 DNAJC7 DONSON DTL DUSP4 DYNC1I2 DYNLL2 DYRK1A E2F3 EAF1 EFEMP1 EHBP1 EIF2S2 EIF2S3 EIF3A EIF3E
EIF3H EIF3M EIF4A2 EIF4B EIF4EBP2 EIF5 EIF5B ELOF1 ELOVL6 EMP1 ENC1 ENTPD7 EPC1 EPC2 EPGN EPHA4 EPRS1 EPS8 ERAP1 ERC2 ERLIN2 ESRP1 ETF1 ETS1 EXO1
EXOSC9 EZH2 F3 FAM111A FAM120A FERMT1 FERMT2 FEZ2 FHDC1 FILIP1L FMN1 FMNL2 FNBP1L FNBP4 FOXC1 FSTL1 FXR1 GDF11 GDI2 GGNBP2 GJD3 GMPS GOLGA4 GOLIM4 GPATCH11
GPATCH2 GPBP1 HAUS1 HECTD1 HIPK1 HMGXB4 HNRNPA1 HNRNPA2B1 HNRNPA3 HNRNPH1 HNRNPH3 HNRNPUL2 HPS5 HPSE HSP90AA1 HSPA14 HSPA4 HSPA9 HSPD1 IFI16 IFI44 IKZF3 IL13RA1 IL1A IL33R
IL6 IL7R INSYN2B INTU IPO5 IPO8 IQGAP1 ITGB1 JADE3 JCAD JMJD1C KAT6A KATNAL1 KBTBD2 KCTD3 KHDC4 KIF21A KIF23 KIF3A KLHDC10 KMT2E KPNB1 KRR1 KTN1 L3MBTL3
LARP1B LARP7 LARS1 LIMA1 LIN9 LPL LRPPRC LRRFIP1 LTA4H LTV1 LUC7L2 LUC7L3 LZIC MACO1 MAN1A2 MAP7D3 MAPK6 MATR3 MBD4 MCM8 MED13 MELK MEST METAP2 MEX3C
MFN1 MIX23 MLLT10 MNS1 MOCS2 MORC4 MPHOSPH10 MPHOSPH8 MSI2 MSL1 MTHFD2 MTIF2 MTNAP1 MTRF1L MTURN MUC13 MYCBP2 NACA NAP1L1 NCOA4 NDUFS1 NDUFV2 NEXN NF1 NIPBL
NKRF NLK NOL8 NPM1 NSA2 NSD3 NSRP1 NUCKS1 NUP107 NUP153 NUP155 NUP160 NUP43 NUSAP1 OGA OSBPL11 OTUD7B OXCT1 OXSR1 PABIR2 PABPC1 PABPC4 PAFAH1B1 PAICS PALS1
PARP8 PATL1 PCBP2 PCM1 PCNX1 PDE4B PEG10 PHAX PHF10 PHF14 PHF20 PHF3 PICALM PKN2 PKP4 PLAA PLCXD2 PLEKHA2 PLRG1 PLS3 PMPCB PNN POLG2 POLR2B PPA1
PPFIBP1 PPIG PPIL4 PPP1CC PPP2CB PPP2R2A PPP3CB PRDM2 PREPL PRIM1 PRKAR2A PRR11 PRRC2C PRTFDC1 PSIP1 PSMA4 PSME4 PSMG1 PTPN11 PTPN12 PTPN13 PTPRR PUM2 PUS3 QSER1
QSOX2 RAB12 RAB33B RAB3GAP1 RABGGTB RANBP2 RANBP9 RAP1A RAP2C RAPGEF5 RAPGEF6 RARS1 RASSF3 RAVER2 RBBP4 RBBP5 RBBP8 RBM22 RBM25 RBM27 RBM39 RBMX2 RCOR1 RDX REPS1
REV3L RFX7 RIGI RIOK2 RMP64 RNF103 RNF115 RNF145 RNMT RPL21 RPL22 RPL22L1 RPL30 RPL5 RPL7 RPL9 RPS13 RPS20 RPS24 RPS3A RRAGC RRM1 RRM2 RRP15 RSF1
RSL1D1 RSRC2 RTN3 RTRAF RTTN RWDD2B S100PBP SAR1A SAXO6 SBDS SCAF8 SEC11A SEC63 SECISBP2L SENP1 SERPINB7 SF3B1 SIK2 SKI SLC19A1 SLC25A21 SLC25A30 SLC27A2 SLFN12 SLFN5
SLTM SLU7 SMC3 SMC6 SMIM13 SMU1 SMURF2 SNX12 SNX5 SPAG9 SPATS2 SPDL1 SPICE1 ST13 STAG2 STC2 STIL STRIP2 STRN SUV39H2 SYNCRIP TAB2 TAF15 TAF4 TAOK1
TARS1 TASOR2 TAX1BP1 TCP1 TDG TEAD1 TFCP2 THAP12 THBS1 THUMPD3 TIAL1 TIGD2 TIMP2 TIPARP TLK1 TLR4 TMCC1 TMEM156 TNRC6A TOMM20 TOP1 TOPBP1 TOPORS TPP2 TPR
TPT1 TRA2A TRAF6 TRIM44 TRMT6 TTC17 TTC39C TTF1 TUG1 TXNRD1 U2SURP UAP1 UBA2 UBE2R2 UBE2V1 UBQLN1 UBR5 UHRF2 UNC119B UPF2 UPF3B UQCRB USP25 USP32 USP34
UTP3 VEZT VIRMA VPS50 WAC WDHD1 WDR12 WDR26 WDR76 WDR82 WNK1 WT1 WTAP WWP1 XRN2 YBX1 YTHDC1 YWHAB YWHAE YWHAG YY1 ZBED3 ZBED6 ZBTB35 ZBTB44
ZC3H13 ZC3H8 ZFAND1 ZFP30 ZFP90 ZFP91 ZMYM4 ZNF140 ZNF175 ZNF189 ZNF197 ZNF214 ZNF217 ZNF266 ZNF280D ZNF33B ZNF347 ZNF417 ZNF426 ZNF440 ZNF462 ZNF510 ZNF561 ZNF562 ZNF587
ZNF605 ZNF627 ZNF638 ZNF664 ZNF699 ZNF700 ZNF813 ZNF841 ZNF883 ZRANB1 ZSCAN29 ZZZ3

Study: GSE235066
